# CPC009 VCAP 24H-BRD-K68756823-10.0

Organism: Homo sapiens
Source: Enrichr library LINCS L1000 Chem Pert
Set type: genes differentially expressed after treatment with a drug or compound
Resource: https://clue.io/

Up-regulated or higher (56):
AASS, ADCYAP1, ADRA1A, ALG12, APOA1, ASB4, BBIP1, BICD2, BRD3OS, CAPRIN1, CBLL1, CCND1, CDC14A, CHD5, DTNA, DTX2, ETV2, EXT1, GLUL, GYS1, HAVCR1, HUS1, IDUA, IGHM, IL16,
INF2, ITGB1BP1, ITGBL1, JPT2, KCNJ1, KCNMA1, LMX1B, NCR1, NRF1, NRG1, OGFRL1, PIGF, PLCE1, POLR1HASP, POLR2I, PRPF4, PTGDR, PTPN21, SCYL3, SFRP1, SPDL1, TBC1D1, TM9SF1, ZNF329, ZNF839,
ZNF84, ZNF93, ZNHIT1, ZNRF4, ZP2, ZRSR2

Down-regulated or lower (64):
- HOXB8 (homeobox B8)
- NUS1P3 (NUS1 pseudogene 3)
- ERC2 (ELKS/RAB6-interacting/CAST family member 2)
- SNAPC3 (small nuclear RNA activating complex polypeptide 3)
- ADM (adrenomedullin)
- RIMS2 (regulating synaptic membrane exocytosis 2)
- EP300 (EP300 lysine acetyltransferase)
- MYDGF (myeloid derived growth factor)
- SPN (sialophorin)
- CD209 (CD209 molecule)
- CLN3 (CLN3 lysosomal/endosomal transmembrane protein, battenin)
- PODXL (podocalyxin like)
- GPATCH8 (G-patch domain containing 8)
- ATXN7L1 (ataxin 7 like 1)
- SOD2 (superoxide dismutase 2)
- SQLE (squalene epoxidase)
- PLXNA1 (plexin A1)
- SLC22A1 (solute carrier family 22 member 1)
- SSTR3 (somatostatin receptor 3)
- SRC (SRC proto-oncogene, non-receptor tyrosine kinase)
- F11R (F11 receptor)
- RFX1 (regulatory factor X1)
- RGS5 (regulator of G protein signaling 5)
- SIKE1 (suppressor of IKBKE 1)
- H3C11 (H3 clustered histone 11)
- POLR3F (RNA polymerase III subunit F)
- SPPL2B (signal peptide peptidase like 2B)
- RECK (reversion inducing cysteine rich protein with kazal motifs)
- SLC38A7 (solute carrier family 38 member 7)
- SLC22A5 (solute carrier family 22 member 5)
- SLC30A10 (solute carrier family 30 member 10)
- POP5 (POP5 ribonuclease P/MRP subunit)
- TP53BP1 (tumor protein p53 binding protein 1)
- KAT6A (lysine acetyltransferase 6A)
- EDA2R (ectodysplasin A2 receptor)
- BRCA2 (BRCA2 DNA repair associated)
- ATP9A (ATPase phospholipid transporting 9A)
- SLC35E2A (solute carrier family 35 member E2A (pseudogene))
- ANKRD12 (ankyrin repeat domain 12)
- SRGN (serglycin)
- CD81 (CD81 molecule)
- PLSCR2 (phospholipid scramblase 2)
- DTNB (dystrobrevin beta)
- PLSCR4 (phospholipid scramblase 4)
- RPL18 (ribosomal protein L18)
- NOP14-AS1 (NOP14 antisense RNA 1)
- SLC3A2 (solute carrier family 3 member 2)
- RNASEH2A (ribonuclease H2 subunit A)
- FMO2 (flavin containing dimethylaniline monoxygenase 2)
- RRN3 (RNA polymerase I transcription factor RRN3)
- C5 (complement C5)
- NALF2 (NALCN channel auxiliary factor 2)
- AP3S2 (adaptor related protein complex 3 subunit sigma 2)
- RFPL2 (ret finger protein like 2)
- CORO1A (coronin 1A)
- BMP1 (bone morphogenetic protein 1)
- APOC4 (apolipoprotein C4)
- CACYBP (calcyclin binding protein)
- SLC38A6 (solute carrier family 38 member 6)
- ARRB2 (arrestin beta 2)
- SRPK3 (SRSF protein kinase 3)
- ME2 (malic enzyme 2)
- SPINK2 (serine peptidase inhibitor Kazal type 2)
- PLXDC1 (plexin domain containing 1)
